Perturbed factor: Nfil3 (DataSet_11_090)
Species: Mus musculus
Database: KnockTF
Method: differential expression after knockdown or knockout of a transcription factor or cofactor; direction is not given

Most changed genes, in the source's order (500):
Snord116 Ugt3a2 Ptprc Vim Ms4a6c Sox13 Cd3g Cd48 Cst7 H2-Q8 1700091H14Rik Speer3 Cxcr4 Pcbp1 Sell Scpep1 Ccr6 Atp5mc3 Cox5a Cox6a1 Antxr2 Dnajc15 S100a6 Appl2 Ndufb6
Lgals3 Msn Tyrobp Tmem50a Atp8b4 Rmnd5b Cxcr3 Ifi27l2a Ndufa1 Nucb1 Actn2 Hprt1 Psmb7 Actr3 Lbr Srgn 4930442J19Rik Vmn1r148 S100a11 Ifngr1 Pcna Selplg Dynlrb1 Ehd3 Dek
4933438K21Rik Il7r Gimap4 Tbx21 S1pr1 Lgals1 Atp11b Serpina1b AI467606 Coxfa4 Plac8 Krtap6-2 Cd2 Nkg7 Acot9 Rap1b Mgst2 Ubap2 Arl6ip1 Med20 Calm1 Serpina6 Stk24 Csnk2b Pdcd4
Ms4a4b Psmb4 Ifi47 Ppp1r12a Lgals3bp Acaa2 Slc10a3 Sit1 Strn4 Aurkb Socs3 Ubp1 Commd3 Cox6b1 Dusp26 Ube2d1 Gng5 Adnp Rraga Cd44 Tmed3 Trp53i11 Dbi Cd5 Tspo
B2m Prdx1 Blk Aifm1 Cd3e F13a1 Polr2g Ywhaq Rexo2 Bacc1 Plekhf1 Rhog Runx2 Arhgdib Ubl3 Rrm2 Stx1a Cpne1 Fyb1 Cpt1a Nop10 Slc66a3 S100a4 4933406F09Rik Pfdn1
Crip1 Crlf3 Iars1 Srp14 Hint1 Adcy7 Cst3 Cd37 Cdc42 Fkbp3 Ifi203 Gsdmcl1 Il2rg Cks2 Cmas Smc4 Gars1 Sdhb Pparg Atp6ap1 Tmem176a Emb Gltp Atp2a3 Lig1
Hsdl1 Cat Ankrd13a Cdc25b Higd2a Msantd5f1 Rps27l Tcp1 Klk6 Gm7609 Rnf44 Gm6225 Catsperg1 Nmur1 Dock10 Slc35b1 Atp6v1d Spa17 Eml3 Xist Hsph1 Nop58 Prr13 Myo3a Atp5f1b
Arg1 Arsb Mcm4 Cacybp Lck Arhgap11a Klrk1 Mrpl36 Calm2 Atp6v0d1 Tubb5 Il2rb Dctn3 Glud1 Ntan1 Il1rl1 Slc25a11 Slc7a8 Ctss Klf10 Fxyd5 Gins4 Ywhah Zfp36 Mlf2
Anp32e Or10j5 Mrps33 Klf2 1700128F08Rik Mff Serpina1a Ppp1r11 Gnai2 Mcpt1 Dpysl2 Gata3os Wasf2 Oxct1 Gm2a Flna Ifnar2 Nherf1 Nedd8 Rxrg Ctsw Cox6c Rassf5 Hnrnpa2b1 Cited2
Or4e1 Cap1 Ifitm1 Spin1 Wdr82 Patl1 Atf1 Tmsb4x Eef1b2 Rars1 Ppil4 Cd52 Psma2 Fam98b Mcm3 Sar1b Limd1 Pacs1 Il18rap Ptpn6 Tbl1x 2810047C21Rik1 Psmd14 Vamp8 Psma7
Sfxn3 Dguok Itpr3 Or14j9 G3bp2 Psmd6 Cdca5 Cd28 E2f2 Astn1 Ddit4 Nhsl2 Dnaja1 Vipr2 Auh Cdc42ep3 Rsl1d1 Mup10 Stt3b Ankrd52 Klrb1f Fam117a Runx3 Atp1b3 Nubp2
Atp6v0e Rasa3 Rab10 Commd6 Fbxl2 Fgb Ccna2 Kcnab2 Was Copz1 Ppp1ca Sema4d Mtpn Mcm6 Gpd1l Ddx3x Rxfp1 4921515E04Rik Ostm1 Rhox2a Hsp90b1 Actn4 Tbca Ms4a6b Akna
Myo1g Nsmaf Fam107b Lcp1 Cd7 Rsl24d1 Card10 Plxnc1 Grap2 Cytip Efhd2 Cd40lg Rorc Ccl5 Cnbp Cct6a Lamp2 Tpm4 Mcl1 Ugt3a1 Exosc9 Poldip3 Krtcap2 Espl1 Ifitm2
R3hdm2 Pcnp Tcf7 Vmn2r1 2310061I04Rik Uqcrc1 Clptm1l Arid1a F2r Aldh9a1 St8sia4 Canx Cables2 Mug1 Cd247 Zfp263 Ncapg Cyfip2 Ap3b1 P4hb Hmgn2 Dnajb1 Klrd1 Rnf145 Lsm2
Bag1 Glyr1 Rasgrp2 Phlda1 Hoxb7 Plekhg2 Clk1 Ifitm3 Ccr2 Krtap5-2 Stag2 Tmed10 Prc1 1700113H08Rik Stmp1 Snrpe Sema4f Arpc3 Emg1 Sema3g Nfya Ndufb5 Cdk4 Gimap8 Spg21
Rps6ka3 Cct5 Rnf26 Speer4b Ccr4 Dpy30 Ormdl1 Dap Cd47 Cct7 Larp4b Birc5 Cdipt Myo1f Rnd2 2510039O18Rik 5730507C01Rik Hsd17b12 Snrpd1 Banf1 Elf4 Psmd10 Cdca4 Ms4a4c Tspan5
Rbbp7 Xbp1 Atp2b1 Kif11 Lrrc8a Mcm2 Wbp2 Ggps1 Fli1 Rasa1 Mrpl18 Anxa6 Pde5a Hk1 Gab3 Cstb Lztfl1 Bex6 Trp53inp1 Zc3h4 Uqcrb Vbp1 Uhrf1 Wdr1 AW495222
Acsbg1 Trpv2 Prpf8 1700065I16Rik Oaz1 Tmem71 Fbxl14 Psmb2 Glipr1 Lsp1 Myo1h Sugt1 Anapc2 Rhoa Fcer1g Ppm1h Pgam1 Dad1 S100a10 Cyp2s1 Rbl2 Psmd8 Slc12a7 Pglyrp1 Smad4
Smyd2 Nap1l5 Myo18a Lgals9 S100a5 Cdkn1b Cox4i1 Gpld1 Sra1 Fh1 Psma5 Sntb1 Prss12 Ube2c Ube2a Scamp3 Srp19 Edem1 9130019P16Rik Trappc10 Isyna1 Rspry1 Psat1 Lman2 Trim39
Pold2 Rnase4 Ggta1 Ccl27a Tmem176b Cds2 Cbfb Inpp5b Ccnf Hipk1 Rimbp3 Ccndbp1 Rab24 Rasgrp1 Mpv17l Spcs1 Aco2 Morf4l2 Cyb561d2 4930433N12Rik Eno1 Psme2 Ogt Tmc6 Nhp2
